Prox1-Egfp Investigate Lymphatic Vasculature GSE150041 2
Mus musculus, Enrichr library RNAseq Automatic GEO Signatures Mouse

Study: GSE150041
Set type: genes differentially expressed between conditions of a GEO RNA-seq study

Up-regulated or higher (250):
Abcg3, Ace, Actr3, Adam9, Adat3, Ahcyl2, Aldh1a2, Ankib1, Atp23, Atp6v0a4, Atp7a, B4galt7, Banp, BC017643, Bcl2l1, Bdnf, Bean1, Best1, Bhmt1b, Brca1, Brd7, C1galt1c1, C1qtnf6, Cachd1, Capza1,
Ccn2, Cdv3, Cep83, Chac2, Cln5, Cmpk1, Cnih1, Cnot3, Col22a1, Creld2, Cthrc1, Ctla2a, Ctla4, Cts7, Cxcl3, Cyb561, Dbn1, Dkk2, Dnajb11, Dpp9, Drc11, Drc11l, Dynll1, Edem1, Eef1e1,
Eipr1, Elapor2, Eln, Eme1, Emilin1, Endod1, Erp44, Evi2, Exoc5, Exoc6b, Eya4, F830045P16Rik, Fam111a, Fam177a, Fbln2, Fkbp5, Fndc3a, Fndc3b, Fxyd5, Gal3st2, Gm12388, Gm13181, Gm13487, Gm13870, Gm13886,
Gm13900, Gm14895, Gm15127, Gm15314, Gm15801, Gm18348, Gm20775, Gm28848, Gm29011, Gm3149, Gm3269, Gm36953, Gm37616, Gm43459, Gm44422, Gm4724, Gm4779, Gm4915, Gm5256, Gm6176, Gm8783, Gm8872, Gm9341, Gm9602, Gmip,
Gnpnat1, Golga7, Gpr165, Gspt1, Gstt4, Gtf3c1, Gvin-ps3, H3c14, Hacd2, Haus2, Haus3, Hif1a, Hspa14, Hyou1, Iars1, Ifnb1, Il13ra1, Incenp, Itga5, Itgav, Kat2a, Kcnh1, Klhdc4, Klhl29, Klrb1a,
Kpna2, Kpna2rt, Lamc1, Ldlrad4, Lig3, Lpin3, Lrrc51, Manf, Map3k6, Matcap1, Maz, Mfsd12, Mgat5, Mis12, Mllt11, Ms4a14, Ms4a6b, Mtfr2, Mucl2, Ncoa4-ps, Necap1, Nid1, Nt5el, Nup50, Nup58,
Olr1, Or10aa3, Or10d4c, Or13c3, Or1a7-ps1, Or2t1, Or4c110, Or4f4-ps1, Or4p8, Or52n21-ps1, Or7c70, Or7d9, Or8b35, Or8b4, Or8b51, Or8g21, P4ha1, Pcdhga9, Pdia6, Pdlim7, Pemt, Per2, Pi4kb, Picalm, Pinx1,
Pitpna, Pla2g4b, Plekho1, Plod3, Plpp5, Polr3k, Ppme1, Praf2, Pramel43, Ptk7, Ptpn2, Rab32, Rangap1, Rnf121, Rrp8, Sec22c, Sec23b, Sec24d, Sec61a1, Serinc2, Serp1, Serpina3n, Serpinb9e, Serpine1, Sfn,
Sh2d4b, Skic3, Slc17a1, Slc25a51, Slc27a6, Slc2a1, Slc33a1, Slc35b4, Slc39a14, Slc39a6, Slc7a6, Smox, Snx7, Soat1, Socs5, Spcs3, Spdl1, Speer1n, Spidr, Spire1, Sprr2a3, Ssr2, Stc1, Stt3a, Suv39h2,
Synj2bp, Synpo, Tgfbr1, Tm9sf3, Tmem178b, Tmem9b, Tnc, Trim47, Trip13, Tsc22d3, Tsen2, Ttc13, Txnl4a, Ube2d2b, Ube2j1, Uprt, Utp18, Uts2b, Vkorc1l1, Wdr12, Wdr5, Wdr62, Yars1, Zfp534, Zfp696

Down-regulated or lower (250):
9330151L19Rik, A430033K04Rik, Abt1, Acbd4, Acin1, Acy3, Adam22, Adissp, Akap7, Aldh2, Alkbh3, Ankmy2, Apol7e, Arhgef7, Armcx4, As3mt, Asb8, Atm, Atxn7l1, B630019K06Rik, Birc2, Bnip3l-ps, C130074G19Rik, Cbx7, Cbx8,
Ccdc191, Cdk5rap1, Cdkl1, Cdkn1b, Cdt1, Cep68, Cep95, Chchd5, Chdh, Cirbp, Cish, Clstn3, Cmss1, Cntrob, Cog7, Commd5, Cox7a2l, Crebrf, Cyp7b1, Dcaf4, Ddt, Ddx28, Dffb, Dhrs7, Dis3l2,
Dnajb1, Dnajc30, Dnajc9, Dst, Dus4l, E030037K01Rik, Echdc3, Eefsec, Egr1, Ehhadh, Elp1, Eml2, Fam221a, Fastkd5, Fbxl9, Fcho1, Fmo5, Gadd45g, Gata5, Gbp10, Gbp11, Gbp2, Gbp6, Gbp7, Gbp8,
Gfm2, Gigyf1, Gins1, GM10040, Gm15459, Gm17334, Gm20796, Gm21992, Gm3488, Gm4617, Gm6139, Gm7584, Gm8226, Gpr19, Gprasp2, Gramd1c, Gstm1, Gtpbp10, Gzmm, H2-DMa, H2-T11-ps, H4c1, Haus4, Hsd17b11, Hsp90aa1,
Icam4, Ifit1, Ifit1bl1, Ift52, Igbp1, Igf2, Igtp, Il15ra, Il16, Impact, Impdh2, Ing1, Rif1, Irf1, Irgm1, Irgm2, Itga2b, Iws1, Kazald1, Kbtbd3, Kera, Khk, Kmt2a, Kptn, Krabd3,
Lmln, Lrrc15, Lrrc40, Mccc2, Mcrs1, Med30, Mettl17, Mfsd2b, Mgmt, Mgst1, Midn, Mon2, Mtif3, Mtss1, Naa10, Nap1l3, Nemp2, Nicn1, Nmnat3, Nop53, Nrde2, Nrgn, Nthl1, Nub1, Nudt13,
Oard1, Ogfod3, Parp2, Pcca, Pcmtd2, Pdcd2, Peg3, Phactr3, Phf1, Phkg2, Pim2, Pja2, Polr3f, Ppil1, Prkg1, Prpsap2, Prrc2a, Psmb9, Pttg1, Pyroxd1, Ranbp6, Rbm3, Rbm43, Rdm1, Rfc5,
Zfp36, Rnf167, Rnf227, Rogdi, RP23-63I1.7, Rpl27a, Rps25, Rwdd3, Scaper, Setd1a, Sgip1, Shld2, Sirt5, Slc25a26, Slc6a4, Slc7a4, Slc8a3, Slc9a8, Snapc4, Spint2, Srrm2, Srsf5, Suclg2, Surf1, Tac2,
Taco1, Taf1b, Taf7, Tarbp2, Tbc1d17, Tcaim, Tcf7, Tha1, Thap3, Tle2, Tmem135, Tmem220, Tmem86a, Tnrc6a, Tnrc6b, Tom1l1, Trim11, Tsc1, Ttc14, Tubb1, U2surp, Ubqln2, Ufl1, Upf3b, Vamp2,
Vipr2, Vmn2r109, Wbp1, Wbp2, Wdr31, Wdr53, Wdr6, Zbtb20, Zcchc3, Zer1, Zfp110, Zfp386, Zfp536, Zfp64, Zfp707, Zfp729b, Zfp788, Zfp84, Zfp867, Zfp945, Zfp955a, Zfp960, Zfp97, Zfta, Zscan18
